Organism: Homo sapiens
Source: Enrichr library LINCS L1000 Chem Pert
Set type: genes differentially expressed after treatment with a drug or compound
Resource: https://clue.io/

Up-regulated or higher (92):
- ATF5 (activating transcription factor 5)
- SPINK1 (serine peptidase inhibitor Kazal type 1)
- CXCL8 (C-X-C motif chemokine ligand 8)
- ZNF165 (zinc finger protein 165)
- MX1 (MX dynamin like GTPase 1)
- NCF2 (neutrophil cytosolic factor 2)
- GATA3 (GATA binding protein 3)
- ACSL1 (acyl-CoA synthetase long chain family member 1)
- TCF3 (transcription factor 3)
- ISG15 (ISG15 ubiquitin like modifier)
- CKS2 (CDC28 protein kinase regulatory subunit 2)
- FLRT3 (fibronectin leucine rich transmembrane protein 3)
- IFITM1 (interferon induced transmembrane protein 1)
- H2BC12L (H2B clustered histone 12 like)
- MAFB (MAF bZIP transcription factor B)
- HMGCS1 (3-hydroxy-3-methylglutaryl-CoA synthase 1)
- RFX5 (regulatory factor X5)
- TOP2A (DNA topoisomerase II alpha)
- TICAM1 (TIR domain containing adaptor molecule 1)
- SLC5A3 (solute carrier family 5 member 3)
- NDRG1 (N-myc downstream regulated 1)
- MMP3 (matrix metallopeptidase 3)
- S100A9 (S100 calcium binding protein A9)
- PAN2 (poly(A) specific ribonuclease subunit PAN2)
- ACKR3 (atypical chemokine receptor 3)
- DHCR7 (7-dehydrocholesterol reductase)
- DUSP4 (dual specificity phosphatase 4)
- H2BC12 (H2B clustered histone 12)
- ALDOB (aldolase, fructose-bisphosphate B)
- SPON1 (spondin 1)
- S100A12 (S100 calcium binding protein A12)
- ZBTB18 (zinc finger and BTB domain containing 18)
- BCL3 (BCL3 transcription coactivator)
- C5 (complement C5)
- TFF1 (trefoil factor 1)
- BRD2 (bromodomain containing 2)
- FAM117A (family with sequence similarity 117 member A)
- NTS (neurotensin)
- HP (haptoglobin)
- ST6GAL1 (ST6 beta-galactoside alpha-2,6-sialyltransferase 1)
- S100A8 (S100 calcium binding protein A8)
- TSPAN3 (tetraspanin 3)
- INSIG1 (insulin induced gene 1)
- FOXO4 (forkhead box O4)
- CHI3L1 (chitinase 3 like 1)
- CDC25B (cell division cycle 25B)
- SEC62 (SEC62 preprotein translocation factor)
- IL1RN (interleukin 1 receptor antagonist)
- H2BC5 (H2B clustered histone 5)
- HMMR (hyaluronan mediated motility receptor)
- TRPS1 (transcriptional repressor GATA binding 1)
- MSMO1 (methylsterol monooxygenase 1)
- CFB (complement factor B)
- DSG3 (desmoglein 3)
- BCL6 (BCL6 transcription repressor)
- BTG2 (BTG anti-proliferation factor 2)
- KDM4B (lysine demethylase 4B)
- MMP12 (matrix metallopeptidase 12)
- KRT15 (keratin 15)
- PDZK1IP1 (PDZK1 interacting protein 1)
- IFI27 (interferon alpha inducible protein 27)
- CTSV (cathepsin V)
- TOP1 (DNA topoisomerase I)
- WASHC4 (WASH complex subunit 4)
- IDI1 (isopentenyl-diphosphate delta isomerase 1)
- CDKN1A (cyclin dependent kinase inhibitor 1A)
- KLK10 (kallikrein related peptidase 10)
- CD74 (CD74 molecule)
- CXCL5 (C-X-C motif chemokine ligand 5)
- TOB1 (transducer of ERBB2, 1)
- LDLR (low density lipoprotein receptor)
- ESR1 (estrogen receptor 1)
- YPEL5 (yippee like 5)
- E2F2 (E2F transcription factor 2)
- JUND (JunD proto-oncogene, AP-1 transcription factor subunit)
- AURKA (aurora kinase A)
- KLK11 (kallikrein related peptidase 11)
- TMT1A (thiol methyltransferase 1A)
- SFRP1 (secreted frizzled related protein 1)
- PPIG (peptidylprolyl isomerase G)
- MYO6 (myosin VI)
- TMEM97 (transmembrane protein 97)
- PPBP (pro-platelet basic protein)
- NEU1 (neuraminidase 1)
- RBM8A (RNA binding motif protein 8A)
- KIF20A (kinesin family member 20A)
- LCN2 (lipocalin 2)
- HOXC6 (homeobox C6)
- EFNA1 (ephrin A1)
- GPNMB (glycoprotein nmb)
- RDH11 (retinol dehydrogenase 11)
- GPX4 (glutathione peroxidase 4)

Down-regulated or lower (106):
ACTA2, AMIGO2, ASCC3, ASNS, ATP1B1, AXL, BNIP3, C1QA, C2CD5, CADM1, CBR3, CBS, CCN1, CCND1, CEMIP2, CHAC1, CHGB, COG5, COL3A1, CREB1, CXCL13, CXCL9, DDIT4, DICER1, DKK1,
DKK3, DMD, EGFR, EIF4EBP1, EPRS1, ETV1, FABP7, FHL2, FOSL1, GABPB1, GLIPR1, GPI, GUCY1A1, HPRT1, IGFBP7, IGKV1-5, IGLL3P, JAG1, JCHAIN, KLF9, LIMCH1, LOX, LOXL1, LYPLA1, LYZ,
MANSC1, MAP1B, MB, MCM5, MCM6, ME1, MET, MICAL2, MLLT11, MTHFD2, MYBPC1, MYC, MYCBP, MYO10, NEDD9, NETO2, NIBAN1, NNT, NR2F1, NRCAM, PCLAF, PDIA3, PECR, PFKP, PHGDH,
PHLDA1, PHLDA2, PLEKHA5, PSAT1, PSPH, RGS1, RRM2, RTN1, SEL1L3, SERPINE1, SKIC8, SLC1A4, SLC20A1, SLC7A11, SMPDL3A, SMURF2, SOX11, STAB1, STK39, TAGLN, THBS1, TIMP3, TRAF5, TRAK2, UAP1,
UGDH, VEGFA, WARS1, YME1L1, ZDHHC6, ZWINT

Gene list: LJP005 HS578T 24H-dovitinib-10
